Gene list: RAGE_knockout_269_GSE22873
Species: Homo sapiens
Database: Enrichr library Kinase Perturbations from GEO
Study: GSE22873
Set type: genes differentially expressed after knockdown, knockout, mutation or overexpression of the named gene
Resource: http://www.ncbi.nlm.nih.gov/geo/

Up-regulated or higher (300):
STOML3, CD164, ALS2, HAPLN2, SGSM1, FLNB, FOXP4, JAKMIP2, DENND6B, CLVS1, NEURL4, RALGAPA1, PIK3CD, SPATC1, GPATCH2, RPS2, SP6, SERPINA1, RPS29, APP, TMUB1, UBN2, BRINP3, TTR, TIGD5,
PTPRK, BAZ2A, RPS17, SYPL2, TTC14, MAPK14, RBBP7, CDH17, HLA-A, IGSF3, SCEL, CYB561A3, DLG5, PEAK1, CREB3L4, RAB2A, C3, ARHGAP42, SDHA, LGI1, HADHA, ILRUN, RGS12, DNAJB11, ADGRA3,
ITGA5, PDE7B, SLC25A3, DLGAP5, EEF1A1, WAPL, CTSZ, ADCK5, MED25, ITGB3, CDK2AP1, AFTPH, MTCH2, MTMR11, KLF12, GPC4, SMARCD2, RFX2, TYR, TFG, COL5A1, XPO1, ENTPD7, VIRMA, TSPAN10,
KRT27, MIS18BP1, TANGO2, TOP1, DACH2, PMP2, POU6F1, DIP2C, SLC16A9, SLC39A10, ACAP1, PLG, UMPS, XPO4, DOCK4, SNED1, GIPR, PSD, CNOT2, B4GALT6, DDX54, EEF2, E4F1, EBF2, WDR81,
ZSWIM5, GABPB2, ECD, EVC, IL1RAPL2, BRD8, IKZF4, NUDT4, PLCZ1, NUAK1, MFAP2, PLXNB2, PHF21A, SIK3, NARS1, DHX16, GEN1, CRP, CR2, PSMD11, KNG1, RANBP10, RRP1B, VTN, HMG20A,
RHBDD2, CALR, CENPO, ACAA2, NDUFS1, SLC16A1, GCNT3, CHRNA6, PCBP1, UBE2Z, TF, PPME1, ACTR2, IFITM2, LRP10, CLU, ATRNL1, PPFIBP1, ZHX1, RAB36, KIRREL1, ITIH3, ATXN2, TOR4A, TXNDC15,
DGCR8, FAM170A, ARCN1, P4HA3, KRAS, SLC11A2, RPL4, ERLIN1, TNK1, SSH1, SALL2, PDIA6, COPB1, F9, MSL3, STMN4, VRK3, WDCP, RPSA, BAIAP3, CFI, RUNX2, SFI1, CACNG8, SPAG5,
RPL6, COL6A2, FKTN, AGRN, PLEKHA5, DAZAP2, MAP3K3, CTSF, TNXB, TMEM102, DOP1A, MAP3K21, ANAPC1, ARR3, PEX5L, RPL23, PRRC1, CX3CL1, PACS2, NR2E1, MYO19, SEPTIN11, ODF1, ALDOB, OPRL1,
SEC11A, C3orf70, FGG, PHF2, RIMS3, PHGDH, PPP6R3, PIAS4, UBOX5, TBC1D10C, ASPH, BMP5, AMER1, GLUD1, RPL22, ST6GAL1, EPB41, CTSB, CPS1, KIAA1217, LSR, GPD1, PIK3R4, CBX5, AMBP,
SRPRA, PDIA5, DESI1, LRRC8A, AGPAT1, NUP205, CYFIP1, FBP1, FGB, TBCD, IZUMO4, POLM, RPL37A, RPS4Y1, P3H1, GLO1, CD47, PROB1, TSHZ2, FGA, ATP5F1B, TM9SF3, GZMA, PBX1, CHERP,
DMWD, NTNG1, SLC12A6, EDIL3, FRAS1, FARSA, VPS37D, XIRP1, ATP2C1, DLK1, CAMTA1, RTN3, MCC, RPL10, MUTYH, GFOD1, ITIH1, BRWD1, NLGN2, PLXNA3, H3C7, MYO18A, FLRT1, DLST, ITIH4,
GPRC6A, RAB31, SALL3, REXO1, SASH3, PRKCSH, ACIN1, MDM4, FADS1, CEP192, TMEM44, PLXNB1, RAMAC, MTPN, RNF220, DCLK1, CCBE1, GP1BB, HSP90AB1, ATP6V1G2, PTPN21, SAMD10, KIF3A, ITIH2, GAS2L1

Down-regulated or lower (300):
RD3 ERCC6L CIT SEMA3E GRIA1 ADAM22 RAD51AP1 CDYL MAGEB16 TMEM87A PRR5L COX5A TXNRD3 LDAH NGLY1 UTP25 ENTREP1 DSCAM LTBP3 FUT1 CTTNBP2 OSBPL3 CLDN12 SLBP POU3F3
PLA2G2E NGB KCNJ3 PSMB4 THOC7 OR51E2 ZFYVE27 PCDH15 PACC1 S100B KCTD7 MAP2K7 ABCC5 SETD3 NDUFB6 CACNA1S ATP5PB MRI1 DOCK3 THEMIS CNBP CADM2 SLC16A14 HSF2BP CATSPERG
SLC46A2 RAB25 SKP1 CISD1 SEPTIN6 NDRG4 CAB39L PGR IDH1 AKR1A1 EXOC5 PI4KB ANKS1B HELQ TRIM23 METTL2A EMC3 H2BC10 KCND2 PARD3B SLC45A2 TNFRSF19 MORN1 CACNA2D2 DCC
NLN SHROOM3 C8G PSRC1 HAGH MAMDC2 SLC25A5 KRT12 TENM1 GABRG3 SMU1 JAKMIP1 PRR11 TP63 LRP8 MINDY3 GGNBP2 ATG4A CDCA4 ADRA1A ZFX UGT2A3 NIP7 PNLDC1 RAB42
TALDO1 POLB AJAP1 LPAR4 SLC5A11 GFI1 TTN HCST ANAPC7 B3GALT6 RAB3C SLC6A19 CIDEA MYCN MSGN1 MBNL1 ARTN CCDC57 TIMM44 PCYT1B NT5DC1 PI16 GABRG2 CD247 SKIC8
COL25A1 ZNF286A RGS9BP COPS5 CTSO GLYAT COASY FGF4 SSTR1 MRPS9 NUDT15 SUN5 MXD3 SEMA4D BTC CAVIN3 CELA3B MBTD1 MSI1 TRIL ROMO1 BMP7 GINM1 CAPN5 PSMD12
PDSS1 PCDH8 N4BP2L2 PCDH12 NAPB UBXN2B ZNF558 SLC9A8 PSMC1 ZFP14 SFTPC KREMEN1 IL20 SLC26A7 TXNL4B AGBL3 EIF4A2 CRYZ CSF1 TREML2 ZFAT PAQR7 GATA3 DCLRE1C CD200R1
COL8A1 APPBP2 ZFR2 GALNTL6 TKTL1 SUMO1 MPC1 GLRX5 HYDIN CFAP68 UGT3A1 SYNGR3 ARPP21 PIGQ FAHD2B PPP3CB METTL22 FNTA PHF14 COX7A2 DNAJC19 KCNT1 SWI5 SAXO6 AGBL4
HEATR3 EFNA2 LMTK1 NOTCH3 YWHAQ H2AJ MAPRE1 MBP CCDC167 OSGEP ARMH3 ARMC9 CHRNA7 PSMD6 LRR1 PLPPR5 FLYWCH2 MTF2 KRT222 ACP1 SOBP RRAGC TMBIM4 ETF1 BRCA1
ALKBH3 PGAP6 KAZALD1 KITLG MSRA SUCLG1 ZBTB49 MIIP TET1 CYB5A UQCRB ZDHHC11 ATG16L1 INSYN1 ZNF76 DYM EPHA5 ADTRP CIMIP2C TCAF2 STXBP3 TRDN PTGR2 KLHL17 TIMM17A
WDR38 CD70 NRF1 ZCCHC18 FBXL18 SLC1A3 VEZT PAIP2B IKBIP RAB2B EAF1 UBE2D4 IDH3A MACC1 TENT2 MYO1A CDKL3 TM2D2 TMEM181 ZNF213 RBM24 EIF4A3 ALDH18A1 HNMT CIP2A
RANBP17 RORC PIGZ PHEX TBCA FGF17 CACNA1B SLC23A3 POU5F2 N4BP3 PGRMC1 NPHP1 AMIGO1 ELOVL4 WSCD1 FABP1 CNBD2 AUH H3C15 ENAH LCK SYNJ2 CFAP410 HMGN1 SLCO4C1
